# CPC007 VCAP 6H-ncgc00181920-01-10.0

Organism: Homo sapiens
Source: Enrichr library LINCS L1000 Chem Pert
Set type: genes differentially expressed after treatment with a drug or compound
Resource: https://clue.io/

Up-regulated or higher (15):
SYNRG HTR5A IL12A KLHL9 FGA SERPINA6 HUNK HIC2 GAPDH KIF18B CAD BNIP3 RASA1 NFIB KCNK5

Down-regulated or lower (16):
- AMZ2 (archaelysin family metallopeptidase 2)
- ANKRD12 (ankyrin repeat domain 12)
- B3GALT1 (beta-1,3-galactosyltransferase 1)
- BNC2 (basonuclin zinc finger protein 2)
- CACYBP (calcyclin binding protein)
- CBFA2T2 (CBFA2/RUNX1 partner transcriptional co-repressor 2)
- CLN3 (CLN3 lysosomal/endosomal transmembrane protein, battenin)
- DNAJC4 (DnaJ heat shock protein family (Hsp40) member C4)
- EP300 (EP300 lysine acetyltransferase)
- FN3K (fructosamine 3 kinase)
- HLA-DMA (major histocompatibility complex, class II, DM alpha)
- LMX1B (LIM homeobox transcription factor 1 beta)
- MISP (mitotic spindle positioning)
- NAXD (NAD(P)HX dehydratase)
- NMT1 (N-myristoyltransferase 1)
- NOTCH1 (notch receptor 1)
